Organism: Homo sapiens
Source: Enrichr library LINCS L1000 Chem Pert
Set type: genes differentially expressed after treatment with a drug or compound
Resource: https://clue.io/

Up-regulated or higher (126):
ACKR3, AGT, AIM2, AKR1B10, AKR1C1, AKR1C2, AKR1C3, ALAS1, ALDH1A2, ALDH2, ALDH3A2, ALOX5AP, AOC1, ARG1, ASS1, ATP2A3, AZU1, BCL11A, BEX1, BTG2, C14orf132, CA2, CACNA2D2, CD24, CD38,
CEBPD, CEMIP, CHAC1, CHI3L1, CLDN18, CLEC2B, COG7, COL14A1, COL5A1, CREB1, CRISPLD2, CSTA, CTSG, CXADR, CXCR4, CYP3A5, CYTIP, DEFA4, DUOX2, DUSP22, EDEM1, ELANE, EVI2B, FBLN1, FCGBP,
FLRT2, FLRT3, FRZB, FZD1, FZD5, GALC, GATA6, GPX2, GRK5, H2BC21, H2BC5, HSPB8, ID1, IDE, IGFBP5, IGHD, IL13RA2, INSM1, ITGA4, ITGA8, ITGB2, JAG1, KIF2C, LAMP5, LCN2,
LCP2, LPAR2, LTBP1, LYZ, MAMLD1, MAN1A1, MAN2A1, NELL2, NEO1, NID2, NMU, NNAT, NRCAM, OLFM4, PDPN, PEG3, PLAC8, PLPP1, POU2AF1, PPP2R5E, PRKAR2B, PRTN3, PTPRC, PTPRK, RARRES2,
RBP1, RBP4, RCAN2, REC8, RPS4Y1, SCG2, SEL1L3, SGPP1, SHB, SLC27A3, SLC2A3, SLC38A1, SLPI, SOD2, SST, TGFB3, TLK2, TMSB15A, TNFRSF21, TXNIP, VNN1, ZFP36, ZNF318, ZNF331, ZNF423,
ZSCAN18

Down-regulated or lower (71):
- AQP1 (aquaporin 1 (Colton blood group))
- LDLR (low density lipoprotein receptor)
- SYBU (syntabulin)
- SLC39A8 (solute carrier family 39 member 8)
- CD59 (CD59 molecule (CD59 blood group))
- MYO6 (myosin VI)
- MICAL2 (microtubule associated monooxygenase, calponin and LIM domain containing 2)
- LIMCH1 (LIM and calponin homology domains 1)
- RNASE1 (ribonuclease A family member 1, pancreatic)
- IGFBP3 (insulin like growth factor binding protein 3)
- CXCL8 (C-X-C motif chemokine ligand 8)
- TFAP2B (transcription factor AP-2 beta)
- SACS (sacsin molecular chaperone)
- GLIPR1 (GLI pathogenesis related 1)
- PON2 (paraoxonase 2)
- DAP (death associated protein)
- MOK (MOK protein kinase)
- CXCL14 (C-X-C motif chemokine ligand 14)
- SFRP1 (secreted frizzled related protein 1)
- KRT7 (keratin 7)
- CORO1C (coronin 1C)
- KRT17 (keratin 17)
- MAFB (MAF bZIP transcription factor B)
- IGF2BP3 (insulin like growth factor 2 mRNA binding protein 3)
- PEA15 (proliferation and apoptosis adaptor protein 15)
- NRN1 (neuritin 1)
- TNFAIP2 (TNF alpha induced protein 2)
- EIF4G1 (eukaryotic translation initiation factor 4 gamma 1)
- PHLDA1 (pleckstrin homology like domain family A member 1)
- PYCR1 (pyrroline-5-carboxylate reductase 1)
- S100A10 (S100 calcium binding protein A10)
- TNC (tenascin C)
- PLTP (phospholipid transfer protein)
- FABP7 (fatty acid binding protein 7)
- CD58 (CD58 molecule)
- CTSB (cathepsin B)
- HMGCS1 (3-hydroxy-3-methylglutaryl-CoA synthase 1)
- CYB5A (cytochrome b5 type A)
- PRKACB (protein kinase cAMP-activated catalytic subunit beta)
- ZFP36L1 (ZFP36 like 1 zinc finger CCCH-type)
- SLC16A3 (solute carrier family 16 member 3)
- APOD (apolipoprotein D)
- PIP (prolactin induced protein)
- S100A2 (S100 calcium binding protein A2)
- S100A11 (S100 calcium binding protein A11)
- AMACR (alpha-methylacyl-CoA racemase)
- XBP1 (X-box binding protein 1)
- TNS3 (tensin 3)
- TSPAN4 (tetraspanin 4)
- DPYSL3 (dihydropyrimidinase like 3)
- NTRK2 (neurotrophic receptor tyrosine kinase 2)
- IGFBP4 (insulin like growth factor binding protein 4)
- TFPI (tissue factor pathway inhibitor)
- SERPINI1 (serpin family I member 1)
- CST1 (cystatin SN)
- RIN2 (Ras and Rab interactor 2)
- TAGLN2 (transgelin 2)
- KRT6B (keratin 6B)
- LMNA (lamin A/C)
- PLAU (plasminogen activator, urokinase)
- ARHGDIB (Rho GDP dissociation inhibitor beta)
- CBR3 (carbonyl reductase 3)
- EMP1 (epithelial membrane protein 1)
- PDLIM2 (PDZ and LIM domain 2)
- CLDN8 (claudin 8)
- PDGFC (platelet derived growth factor C)
- CCL18 (C-C motif chemokine ligand 18)
- FOLH1 (folate hydrolase 1)
- CCL2 (C-C motif chemokine ligand 2)
- SUV39H1 (SUV39H1 histone lysine methyltransferase)
- PDLIM5 (PDZ and LIM domain 5)

Gene list: LJP008 HA1E 24H-PFI-1-3.33
